Gene list: CPC015 ASC 24H-daunorubicin hydrochloride-10.0
Species: Homo sapiens
Database: Enrichr library LINCS L1000 Chem Pert
Set type: genes differentially expressed after treatment with a drug or compound
Resource: https://clue.io/

Up-regulated or higher (100):
ADCY9, ANAPC5, ARHGAP19, ATOSB, ATP2B2, CALU, CAPN10, CHD8, CLOCK, COCH, COPS7B, COPS8, COX7C, DICER1, DIMT1, DNASE1L2, DTNA, FAM234B, FERMT2, GJD2, HAVCR1, HBB, HNRNPA3, HSPG2, HUS1,
ICA1, ITCH, ITGB4, ITGB5, ITGBL1, ITIH4, ITPR1, KAT8, KCND3, KCNJ12, KCNS1, KERA, KLHL20, KLK13, KRT16, KRT19P2, KRT5, LAMP2, LILRB3, LMX1B, LOC100508797, LOX, LPCAT4, LTBR, MAP2K2,
MEIS3P1, MFNG, MT1G, MTMR7, NBR1, NCR3, NOX4, NOX5, NPAS2, NPHS1, NR2E3, NR4A2, NRP1, NRXN2, NRXN3, NTRK2, NUDT18, OGT, PATJ, PDE4DIP, PLSCR2, PPFIBP2, PPIA, PPP1R14B, PPP6R1,
PRAMEF11, PRAMEF12, PRDM4, PTMA, PTPN21, PUS7L, PVR, PYY, RAB3GAP2, RACGAP1, RIMS2, RNASEH2A, SLC29A1, ST8SIA3, SULT1E1, TAF6, TBXA2R, TCF12, TFCP2, TM4SF1, TNFRSF11B, TP53AIP1, UBAP2L, ZNF132, ZNHIT3

Down-regulated or lower (116):
PSMD2, CEP85, ZNF862, FBXO11, BRCA2, BUB1, CD33, CTNND1, HTR3B, EEF1D, ASPH, JADE2, CALM1, CA12, HFE, CT62, BAD, CLN3, CRB1, FBXL6, CCDC25, FAM163A, ZNF586, AMT, KLHL21,
NTRK2, FGFR2, EIF4EBP1, SMNDC1, CLDN18, HPRT1, AURKA, ABCA2, HEG1, GRB10, EVA1B, ARPP19, RECK, ARID5B, ABCA6, METRN, CASKIN2, EP300, FOXG1, CR2, FADS2, C2CD2, C1GALT1, HDAC6, CD81,
CHMP6, EML3, AMZ2, HOOK1, ASPHD1, PTK2B, AKT3, ASH1L, KAT6A, DYNC2LI1, ENGASE, CNOT4, EIF4E2, CFAP410, DVL3, AUP1, APOC4, TBP, ASIC3, TUBB6, IFNA2, ARHGAP28, CYLD, CASP3, ANKRD12,
ADH5, CALR, SORBS3, PLS1, APOE, AP3S2, HIKESHI, CENPC, BABAM2, BTC, ASAP3, APBB2, DSG2, GPR65, MUC1, RHOV, SMC1A, ASGR2, ASGR1, CCHCR1, RAB27A, CPNE1, AMDHD2, FLJ11292, BCR,
SCP2, CHKA, TRIM13, BFAR, ADAMTS2, HRH3, CCL25, SDHB, EPRS1, CEACAM5, PARP1, CEP83, CD69, ICAM3, GFAP, SH3BP5
